Gene list: BRD-K25029498
Species: Homo sapiens
Database: Harmonizome dataset LINCS L1000 CMAP Chemical Perturbation Consensus Signatures
Set type: small molecule perturbation
Association: gene-small molecule associations by differential expression of gene following small molecule perturbation
Measurement: gene expression by L1000 assay

Increased expression (16):
NSDHL FDPS SCD INSIG1 DNAJC1 TMEM187 SSR4 GLB1 IDI1 LSS FDFT1 SREBF1 KLHL21 MVD MSMO1 ITGB1

Decreased expression (11):
- LSM5 (LSM5 homolog, U6 small nuclear RNA and mRNA degradation associated)
- CANT1 (calcium activated nucleotidase 1)
- DNAH2 (dynein axonemal heavy chain 2)
- RRM1 (ribonucleotide reductase catalytic subunit M1)
- RRH (retinal pigment epithelium-derived rhodopsin homolog)
- MT2A (metallothionein 2A)
- CD28 (CD28 molecule)
- TYMS (thymidylate synthetase)
- OR7A5 (olfactory receptor family 7 subfamily A member 5)
- NUSAP1 (nucleolar and spindle associated protein 1)
- GPA33 (glycoprotein A33)
